BRD-K09778810_FGIN-1-27_HA1E_6.0_h_10.0_um
Homo sapiens, Harmonizome dataset LINCS L1000 CMAP Signatures of Differentially Expressed Genes for Small Molecules

Set type: small molecule perturbation
Association: gene-small molecule associations by differential expression of gene following small molecule perturbation
Measurement: gene expression by L1000 assay

Increased expression (43):
NT5E, GPX4, IFITM1, EFHD1, AQP1, HOXB7, REG1B, SH3BGRL, CD24, MAN1A1, IGFBP6, CFD, VEGFC, PAX6, MYC, AOX1, SLC37A4, APOD, 1060P11.3, SMAD3, MTSS1, UCP2, MYBL1, DUSP1, FNDC3B,
F3, TGFBR3, CLDN3, TMEM123, PLAU, HNMT, DSP, FST, ITGAV, HOXB6, FADS3, RNF167, CCR7, PERP, BNIP3L, CRIP1, SPINK2, MOK

Decreased expression (36):
ADGRL1 AKAP12 ANKRD10 BCLAF1 BEX3 BRD2 CCND2 CCT2 CHL1 CXCL8 DDIT4 EIF5 ENOPH1 FOLR1 GPD1L GPM6B GUCY1A1 GUCY1B1 HSPH1 IL6R INPP5F LEF1 MAFB MAPT MRPS30
NAA15 NUDT9 PCDH9 PON2 PPAT RPL27A RPS11 SPATS2L SYNCRIP TCF4 TCIM
